# LJP006 HA1E 24H-PD-0325901-10

Organism: Homo sapiens
Source: Enrichr library LINCS L1000 Chem Pert
Set type: genes differentially expressed after treatment with a drug or compound
Resource: https://clue.io/

Up-regulated or higher (96):
MSLN, FGFR2, SCNN1A, CFLAR, MEIS2, GSN, FGG, TPM2, MUC16, SULF1, MUC1, DLK1, IFI6, RELB, IFIT1, STAT1, ATP9A, GSTM3, MX1, MATN2, GATA6, IL32, CDC42BPA, SOBP, S100A11,
PTGS1, INAVA, DEPP1, XYLT1, JUP, ASS1, CRYAB, KLF4, PALLD, TACSTD2, IFI27, DES, FILIP1L, GPC1, ICAM1, NFKBIA, AOC1, IL1R1, SDC4, SIDT2, EGF, IRF9, ENPP2, GPNMB, HOXC10,
IFI44L, CALB1, FBLN1, WFDC1, ARID5B, AQP3, HSPB7, MEIS1, TUFT1, ATP1B1, CXCR4, LAMP3, EXPH5, TRIM29, GLUL, MPPED2, EDN1, GBP1, P3H2, CD24, PRAME, NEDD9, NUPR1, ACTG2, TPD52L1,
LYZ, ACTC1, HLA-DQA1, ISG15, BAMBI, EPS8L1, CNN1, FEZ1, CAPN1, CX3CL1, HAPLN1, CD9, CYP1A1, A2M, EGFL6, SLC2A3, NEAT1, PTGIS, SLPI, RPS6KA2, IGL

Down-regulated or lower (43):
- ADAM28 (ADAM metallopeptidase domain 28)
- AGTR1 (angiotensin II receptor type 1)
- ALCAM (activated leukocyte cell adhesion molecule)
- ARHGAP29 (Rho GTPase activating protein 29)
- ASPH (aspartate beta-hydroxylase)
- BID (BH3 interacting domain death agonist)
- C8orf33 (chromosome 8 open reading frame 33)
- CCND1 (cyclin D1)
- CD36 (CD36 molecule (CD36 blood group))
- CEP170 (centrosomal protein 170)
- CXCL5 (C-X-C motif chemokine ligand 5)
- CYBA (cytochrome b-245 alpha chain)
- ECI2 (enoyl-CoA delta isomerase 2)
- EEF1D (eukaryotic translation elongation factor 1 delta)
- EFHD2 (EF-hand domain family member D2)
- EGR1 (early growth response 1)
- EIF4A1 (eukaryotic translation initiation factor 4A1)
- ELK3 (ETS transcription factor ELK3)
- FABP5 (fatty acid binding protein 5)
- FGF13 (fibroblast growth factor 13)
- FJX1 (four-jointed box kinase 1)
- FOSL1 (FOS like 1, AP-1 transcription factor subunit)
- GLIPR1 (GLI pathogenesis related 1)
- GLRX (glutaredoxin)
- GNG11 (G protein subunit gamma 11)
- HES1 (hes family bHLH transcription factor 1)
- HMGA1 (high mobility group AT-hook 1)
- HPRT1 (hypoxanthine phosphoribosyltransferase 1)
- ITGA6 (integrin subunit alpha 6)
- KCNN4 (potassium calcium-activated channel subfamily N member 4)
- KHDRBS3 (KH RNA binding domain containing, signal transduction associated 3)
- LXN (latexin)
- NR2F2 (nuclear receptor subfamily 2 group F member 2)
- PLAT (plasminogen activator, tissue type)
- PRR7 (proline rich 7, synaptic)
- RAC2 (Rac family small GTPase 2)
- SLC30A1 (solute carrier family 30 member 1)
- SOX9 (SRY-box transcription factor 9)
- SRSF7 (serine and arginine rich splicing factor 7)
- TGFBR2 (transforming growth factor beta receptor 2)
- TSPAN5 (tetraspanin 5)
- TSPYL5 (TSPY like 5)
- ZBTB18 (zinc finger and BTB domain containing 18)
